Bivalent H3K27me3 And H3K4me3-enriched Genes In MSNs Of Adult Mice PMID27526204
Mus musculus, Enrichr library HDSigDB Mouse 2021

Study: PMID:27526204
Set type: gene signatures collected for Huntington's disease research
Resource: https://www.hdinhd.org/

Genes (786):
Fgf8, Psmb8, Npr3, Pde3a, Irf5, Chst8, Tubb6, Cecr2, Gsx1, Evc2, Bhlhe23, Fzd7, Psd2, Pdgfra, Pdk4, Ihh, Cdx2, Syt2, Dnajc22, Foxf1, Lrg1, Ptf1a, Nkx2-5, Cldn6, Irx1,
Gsx2, Prkg1, Hoxa9, Mast1, Prdm6, Tlx1, Artn, Galnt9, Grik3, Lama1, Igdcc4, Ntrk1, Sall3, Gprc5b, Fat4, Avpr1a, Gata5, Twist2, Slc38a3, Hoxa7, Bdnf, Snx33, Kazald1, Etnk2, Neurog3,
Hoxd9, Msx1, Col5a1, Steap3, Znrf4, Cracr2b, Rgs9bp, Insl3, Adcyap1, Fev, Grk3, Prokr2, Gdf7, Cbx8, Ocln, Ankrd27, Pdlim2, Itpkb, Met, Lhx6, Grin3b, Svep1, Slc60a1, Sfrp2, Cldn10,
Tbx15, Hmga2, Tsku, Colgalt2, S1pr1, Slc35d3, Arhgef16, Fgf4, Tgfb1, Gata6, Myo1e, Tbx18, Itprip, Mnx1, Foxj1, Pth1r, Fzd8, Prdm16, Asic4, Traf4, Lbx2, Ush1g, Grem1, Irx2, Dscam,
C1ql1, Sp8, Vsx2, Cavin1, Sox21, Ntn4, Ecel1, Hoxa2, Plcg2, Cln3, Atoh1, Vsig10, Slc26a4, Kcnk5, Flt3, Elfn1, Wnt1, Twist1, Garem2, Col18a1, Cldn5, Tnfrsf12a, Nkx6-1, Dtx3l, Helt,
Chst3, Gata2, Wif1, Cxcl12, Pawr, Ccn1, Hoxa10, Olig2, She, Kank4, Loxl2, Nxnl2, Sp9, Hopx, Efhd1, Wnt9b, Tmem63a, Cacna1g, Irx6, Six2, St14, Htr1a, Pitx1, Ccdc136, Sall1,
Sertm1, Ldlrap1, Smtnl2, Tacr1, Runx2, Capn5, Barhl2, Ebf4, Sp5, Hes2, Alkal2, Pax2, Nkx1-2, Vax1, Tlx2, P2ry2, Rras2, Lrp2, Padi2, Phlda3, Wnt3, Pard3b, Nhlh2, Igdcc3, Chrna3,
Rhoj, C2cd4d, Ppm1j, Id3, Myod1, Dlx1, Bhlhe22, Ucn, Slc1a5, Ltb4r2, Lrat, Hoxa3, Rnf220, Sstr1, Cbln1, Slc30a3, Ppm1e, Egflam, Lhx4, Fezf2, Kcnc2, Hoxa6, Hoxc12, Dlx3, Mecom,
Piezo2, Vipr2, Kank2, Rtbdn, Vangl1, Mir26b, Emx2os, Cyp1b1, Smoc2, Fezf1, Adrb3, Wnt2b, Foxc1, Wnt3a, Lin28a, Osr2, Ret, Cxcr4, Tent5a, Tmem221, Nkx2-3, Mob3b, Tfap2a, Rhoc, Mapk12,
Ticrr, Atp8b1, Barx2, Id2, Clcf1, Cdh1, Evx2, Hnf1b, Ch25h, Adamts1, Mir196b, Foxf2, Hs3st3b1, Mdfi, Sgsh, Ngb, Prph, Foxb1, Kit, Hmx3, Eya4, Sack1h, Sim2, Drd5, Popdc3,
Adra2b, Slc43a1, Ntn1, Esrp1, Emilin3, Eva1c, Tfap2e, Rspo3, Gbx2, Vax2, Itpripl2, Wnt10b, Cpm, Galr1, Osr1, Lama5, Gas1, Mir10a, Ifitm10, Plekhg3, Ppp1r3g, Irx3, Ccnd1, Gsc, Cimap1b,
Shox2, Ppm1n, Adra1d, Tlx3, Rhbdf1, Hs3st3a1, Shisa3, Kdr, Akain1, Lfng, Fgf10, Tcea3, Ptprk, Syngr2, Nkx3-2, Onecut3, Slc7a10, Hand1, Tbx20, Hoxd12, Tmie, Eva1a, Bsx, Rax, Ptpn14,
Efr3a, Gna14, Neurod2, Nog, Pappa, Tle2, Trim10, Grhl2, Irx5, Smad6, Prox1, Onecut1, Dio3os, Nrn1, Cyp24a1, Fam110c, Nxph4, Tmc6, Chat, Rab3il1, Neurog1, Tdrd6, Card10, Ascl2, Notch1,
Dsp, Oxtr, Rarres1, E2f2, Esrp2, Arhgap22, Lats2, Klrg2, Cemip, Isl2, Ptger2, Parp14, Galr2, Pde5a, Col27a1, Lhb, Six4, Zic2, Trim47, Trabd2b, Lhx2, Onecut2, Phox2b, Sdk1, Snx8,
Skor2, Sox13, Lbx1, Neurog2, Tbx4, Npas3, Gcnt4, Dmrt3, Hs3st2, Ier2, Grin2c, Mir375, Sez6l, Sp110, Prdm1, Lif, Zfp36l2, B3gnt5, Adra2a, Insrr, Lhx5, Nags, Foxd3, Celsr1, Ptpru,
Pou4f3, Metrnl, Fosl1, Asic2, Klhl14, Egln3, Aatf, Foxe1, Tmem51, Hoxa1, Ppp1r3b, Vwc2, Tmem59l, Sox1, Sall4, Vim, Lrrc75b, Socs3, Scube1, Adm, Ngfr, Gdf6, Dock8, Pou4f1, Baiap2l1,
Alk, Tmprss2, Tap1, Trim15, Glis3, Bmp3, Wnt11, Mesp1, Slc6a4, Sntb1, Zfp36l1, Ntsr1, Wnt7b, Igf2bp1, Wnt10a, Pmp22, Cidea, Ovol2, Megf11, Foxd4, Irx4, Tead4, Ptpn3, Fli1, Sox6,
Gchfr, Adora2b, Nrp2, Bmp8a, Wt1, Pax9, Mir10b, Kif26a, Irf1, Flt1, Pth2, Six1, Sfrp5, Npr1, Lmx1b, Otx1, Tshz2, Tmem132c, Cdh3, Rtn4rl2, Serinc2, En1, Tbx3, C1ql3, Lrrn4,
Kbtbd13, Hoxb6, Olig3, Farp1, Dpy19l2, Frzb, Jam2, Vwa2, Foxi3, Ngf, Fgfr3, Lad1, Cdkn2a, Ddah1, Obscn, Dlx2, Hoxb9, Mkx, Nr2e1, Barx1, Meox2, Col26a1, Tgif1, Kcnc4, Tril,
Kndc1, Slc13a5, Notum, B3gnt7, Actl10, Ednrb, Dmrt2, Syt13, Tymp, Cyp26a1, Cdkn1c, Dbx1, Phldb2, Foxa1, Efs, Eif4ebp1, Adra1b, Trim14, Pitx2, Abhd15, Cbln2, Ptpn18, Antxr2, Foxd2, Pax6,
Pde8a, Tbr1, Klf2, Foxp4, Duoxa2, Hk2, Cpne7, Zic5, Gjb2, Gfra1, Hoxa11, Hey2, Minar1, Klk8, Dll4, Crybg1, Emilin2, Lhx9, Wscd1, Lrrc38, Abtb2, Crlf1, Hes1, Hhex, Dock5,
Gprc5c, Eva1b, Foxb2, Nxph1, Foxl2, Espn, Zcchc24, Uhrf1, Fgfrl1, Rassf10, Prdm12, Cd151, Uaca, Tent5c, Mir193a, Nfatc4, Sidt1, Zdbf2, Tacstd2, Wnt5a, Pou4f2, Sfrp1, Spsb4, Sox3, Wnt9a,
Lgr5, Upp1, Alx4, Tnxb, Tal1, Megf6, Bmp7, Zc3hav1, Grin2d, Egfr, Rnf152, Six6, Dmrta2, P2rx2, Comp, Gja3, Cd14, Nr2f2, Ovol1, Kirrel2, Lypd3, Mdga1, Itga7, Hcrtr1, Bik,
Foxa3, Sdc1, Atf3, Tmem108, Nfatc1, Ebf3, Creb5, Irf4, Foxc2, Zbtb16, Slc6a3, Slc6a5, Adcy7, Adamts19, Wnt16, Nell1, Utf1, Cbln4, Col2a1, Ppara, Lmx1a, Sox9, Esyt3, Runx1, Eomes,
Itpr3, Cmtm8, Vgll2, Plpp2, Neurod1, Gli2, Mpzl2, Ggn, Loxl3, Inhbb, Slc26a11, Slc18a3, Foxl1, Fam110d, Pthlh, Cdkn2c, Pom121l2, Adcy4, Hoxd10, Sox18, Cav1, Castor1, Wnt6, Sphk1, Mmp15,
Ntf3, Sh3bp2, Cdk6, Prom1, Casz1, Fzd2, Mos, Slc6a2, Otp, Nkx2-6, Ajuba, Rab20, Unc5b, Col13a1, Nkd2, Myo16, Tbx1, Tll2, Acan, Rapgef3, Lef1, Pmaip1, Esrrb, Rgl3, Prdm13,
Cpt1a, Barhl1, Mdfic, Vsx1, Hoxa4, Adrb2, Adcy8, Emx2, Kcnq1, Wdr86, Apobr, Ltbp1, Sfmbt2, Hs3st6, Nkx2-1, Sapcd2, Prr5l, Flnc, Drd4, Foxq1, Nkx2-2, Cilp2, Hmx2, C1ql2, Fgf5,
Foxe3, Zbtb7b, A4galt, Lims2, Prr5, Rspo1, Lhx1, E2f8, Kcnk9, Ascl1, Has2, Gldc, Tspan18, Prodh, Cd82, Pax1, Igf2, Nes, En2, Sim1, Tspan15, Hoxb5, Evc, Hoxc10, Hlx,
Parp9, Ankle1, Aldh1a3, Skor1, Lhfpl2, Kcnj6, Rab11fip1, Klf14, Fzd10, Duox2, Gfi1, Cd109, Gata4, Dmbx1, Foxa2, Ebf2, Nrarp, Vash2, Pdx1, Sned1, Itga4, Cldn3, Ppp1r18, Dlx4, Bnc2,
Erbb3, Mlxipl, Cdc50b, Pax3, Emx1, Ghsr, Cd83, Prrx1, Nr5a2, Hoxd11, Nbl1, Col12a1, Tfap2c, Hoxb13, Rbpjl, Hoxa5, Sox7, Parp12, Tshz3, Igfbpl1, Rbpms2, Zic1, Grm6, Foxd1, Trpc3,
Gldn, Tbx2, Kcns3, Catsperz, Atp12a, Lypd6b, Kcnj8, Pitx3, Shc4, Nkd1, Evx1, Tifa, Ephb4, Kcnk12, Foxn4, Nkx6-2, Tle3, Sema6a, Sox14, Rxfp3, Psmb9, Dio3, Slc16a9, Npas1, Tmem163,
Htra1, Hmx1, Otop1, Dok1, Als2cl, Igfbp7, Epha2, Tubb2b, Cmtm7, Entpd2, Hoxd1
